# CRCGN012_HEPG2_24H:J16

Organism: Homo sapiens
Source: Harmonizome dataset Carcinogenome Chemical Perturbation Carcinogenicity Signatures
Set type: small molecule perturbation
Association: gene-small molecule perturbation associations by differential expression of gene following small molecule perturbation
Measurement: gene expression by L1000 assay

DMSO perturbation at 24 h in HEPG2 (Carcinogenome)

Increased expression (27):
- E2F2 (E2F transcription factor 2)
- GPER1 (G protein-coupled estrogen receptor 1)
- STIMATE (STIM activating enhancer)
- LCN2 (lipocalin 2)
- SATB1 (SATB homeobox 1)
- STK10 (serine/threonine kinase 10)
- EPHB2 (EPH receptor B2)
- ATP11B (ATPase phospholipid transporting 11B (putative))
- UBQLN2 (ubiquilin 2)
- DNAJB2 (DnaJ heat shock protein family (Hsp40) member B2)
- CASP2 (caspase 2)
- PPARG (peroxisome proliferator activated receptor gamma)
- CSK (C-terminal Src kinase)
- INPP4B (inositol polyphosphate-4-phosphatase type II B)
- NOTCH1 (notch receptor 1)
- VPS28 (VPS28 subunit of ESCRT-I)
- CCNH (cyclin H)
- LOC122526780 (uncharacterized LOC122526780)
- HOXA10 (homeobox A10)
- CCL2 (C-C motif chemokine ligand 2)
- GFOD1 (Gfo/Idh/MocA-like oxidoreductase domain containing 1)
- PLSCR3 (phospholipid scramblase 3)
- SMARCD2 (SWI/SNF related BAF chromatin remodeling complex subunit D2)
- CEP57 (centrosomal protein 57)
- TPD52L2 (TPD52 like 2)
- PRKCQ (protein kinase C theta)
- CASP10 (caspase 10)

Decreased expression (24):
- TLCD3A (TLC domain containing 3A)
- MAP7 (microtubule associated protein 7)
- DNAJA3 (DnaJ heat shock protein family (Hsp40) member A3)
- ITFG1 (integrin alpha FG-GAP repeat containing 1)
- ZNF586 (zinc finger protein 586)
- FASTKD5 (FASTK mitochondrial RNA regulator 5)
- ST6GALNAC2 (ST6 N-acetylgalactosaminide alpha-2,6-sialyltransferase 2)
- HERPUD1 (homocysteine inducible ER protein with ubiquitin like domain 1)
- VAT1 (vesicle amine transport 1)
- YTHDF1 (YTH N6-methyladenosine RNA binding protein F1)
- CDKN1B (cyclin dependent kinase inhibitor 1B)
- CD58 (CD58 molecule)
- YME1L1 (YME1 like 1 ATPase)
- CASP7 (caspase 7)
- MTFR1 (mitochondrial fission regulator 1)
- SLC7A5 (solute carrier family 7 member 5)
- GTPBP8 (GTP binding protein 8)
- OXA1L (OXA1L mitochondrial inner membrane insertase)
- PPP2R5E (protein phosphatase 2 regulatory subunit B'epsilon)
- MAP4K4 (mitogen-activated protein kinase kinase kinase kinase 4)
- XPO7 (exportin 7)
- ITGB1BP1 (integrin subunit beta 1 binding protein 1)
- IARS2 (isoleucyl-tRNA synthetase 2, mitochondrial)
- LSG1 (large 60S subunit nuclear export GTPase 1)
